Gene set: Variant Exchange Link Pre-Mrna GSE92770 1
Species: Mus musculus
Database: Enrichr library RNAseq Automatic GEO Signatures Mouse
Study: GSE92770
Set type: genes differentially expressed between conditions of a GEO RNA-seq study

Up-regulated or higher (250):
1700003H04Rik, 1700009N14Rik, 1700011L22Rik, 1700012B07Rik, 1700013D24Rik, 1700018B08Rik, 1700030J22Rik, 1700031M16Rik, 1700034E13Rik, 1700049L16Rik, 1700129C05Rik, 4921504E06Rik, 4921524L21Rik, 4921539E11Rik, 4930453N24Rik, 4930503B20Rik, 4930544G11Rik, 4930578I06Rik, 4930579F01Rik, 4932415D10RIK, 4933409G03Rik, 4933414I15Rik, Abca14, Abca15, Acsl1,
Actl7b, Actrt2, Adad1, Adam2, Adam24, Adam26a, Adam5, Agbl5, Akap12, Akap4, Aldh1a1, Aldoart1, Angel1, Ankar, Ankrd13a, Ankrd48, Ankrd60, Apobec4, Arhgap29, Armc12, Atp8b3, Bag5, Banf2, BB014433, BC048671,
BC049730, BC051628, Bcl2l14, Brdt, Cabs1, Capstert, Catsperb, Catspere1, Ccdc30, Ccdc54, Ccdc70, Ccnk, Cdk5rap2, Cep126, Cep63, Cetn1, Cfap107, Cfap36, Cfap69, Cfap97, Clec2m, Clgn, Cmtm2b, Cox8c, Cpxcr1,
Crisp2, Csl, Csnk2b, Ctxnd2, Cyct, Cylc2, Cyp17a1, Cypt12, D1Pas1, Ddx25, Defb19, Dis3l, Dmrtc2, Dnah2, Dnah8, Dnajc5g, Drc2, Efcab5, Efcab6, Efhd1, Elapor1, Erich3, Fabp9, Fam170b, Fam209,
Fem1c, Fsip2, Ftmt, Galntl5, Garin1b, Garin4, Ggnbp1, Gkap1, Glt8d1, Gm11780, Gm136, Gstm5, Gykl1, Heatr4, Hoxd8, Hsfy2, Ift140, Ift74, Il31, Ipo5, Iqcf4, Izumo2, Kctd19, Kif17, Kif2b,
Kif9, Kiz, Krt88, Larp1b, Larp7, Ldhc, Lkaaear1, Lrrc27, Lrrc37, Lrrc74a, Lyar, Lypd4, Lypd9, Mad2l2, Mapk6, Marchf11, Mdc1, Mgat4d, Mif4gd, Mroh4, Ms4a13, Muc16, Nasp, Nlrp14, Nol8,
Nphp1, Nudt4, Nup188, Nup205, Odf1, Odf2, Pabpc1, Pabpc2, Pacrg, Pbp2, Pdcl2, Pde1c, Pde8a, Pgk2, Phf7, Phkg2, Pmfbp1, Pmis2, Pom121l12, Pom121l2, Ppm1d, Ppp3cc, Ppp4r1, Prdx6b, Prr19,
Prss37, Prss39, Prss59, Pudp, Pxt1, Rai14, Rbm44, Rnaseh2a, Rnf133, Rnf148, Rnf19a, Rnf19b, Rpl10l, Rsph1, Sccpdh, Septin12, Setx, Sh3glb1, Slc22a16, Slc2a3, Slc9c1, Slco6b1, Smc4, Sofu1, Sord,
Spa17, Spaca1, Spaca4, Spaca7, Spag6l, Spam1, Spata31, Spata31e5, Spesp1, Spink2, Spmip9, Spz1, Stt3b, Supt20, Taf7l2, Tcp1, Tescl, Tesk1, Tex21, Tlk2, Tmem97, Tnp2, Toporsl, Trim69, Trip12,
Tsga8, Ttc23l, Ttll5, Tuba3a, Txnrd3, Ube2s, Ube2u, Ubqln3, Ubqln5, Ubqlnl, Usp1, Usp2, Vsig1, Wdr20rt, Wdr48, Ybx2, Ybx3, Ypel1, Zc3h11d, Zc3h14, Zdhhc5, Zfp646, Zfp654, Zmynd10, Znrf4

Down-regulated or lower (250):
Syne1, Rapgef2, Dlg3, Cmip, Mdh1, Atp6v0e2, Rhob, Mras, Arf3, Tubb5, Tspyl4, Pygb, Pdha1, Sez6l, Atp6v1g2, Slc6a1, Synj1, Ndrg2, Nell2, Atp1b1, Ank3, Gm13394, Apbb1, Hpca, Snap47,
Rab6b, Plp1, Sparcl1, Atp1a1, Mlf2, Vdac1, Trak2, Nrxn2, Unc13a, Ncam1, Tcf4, Mapt, Cox6b1, Nap1l5, Camta1, Camta2, Add2, Hspa12a, Efr3b, Ptk2b, Diras2, Ddn, Kcnab2, Cd81, Tmem130,
Slc25a4, Atp6v1e1, Mdh2, Shisa7, Myo5a, Arhgap21, Tubb4a, Sptbn2, Snn, Cmtm5, Septin8, Unc80, Rab11fip4, Dnajc5, Slc17a7, Ndrg4, Kif5a, Epb41l1, Kif3c, Atp1b2, Faim2, Atp1a2, Ncs1, Ppm1e, Gabbr1,
Sorl1, Kcnq2, Usp22, Cplx2, Galnt17, Rapgef4, Atp6v0a1, Gnao1, Ywhab, Dnm1, Sez6l2, Srgap3, Galnt16, Plppr2, Rasgef1a, Psap, Mtch1, Amph, Stmn4, Ak5, Stum, Hivep2, Kalrn, Rnf157, Abr, Map2,
Clstn3, Vamp2, Fam131a, Rasgrf1, Ncdn, Ywhag, Gria1, Ppp2r2c, Pcsk2, Fth1, Mapre2, Pacsin1, Nptxr, Fam107a, Tuba1a, Slc1a2, Sv2a, Phactr1, Septin3, Mbp, Gapdh, Cnp, Prkce, Mgrn1, Syt7,
Itpr1, Pea15a, Gabarapl1, Pclo, Gprasp1, Scrn1, Ctxn1, Nfix, Ap2m1, Plpp3, Cyfip2, Prkar1b, Ppp1r9b, Map2k1, Cpe, Mtrnr2l7, Dnajb5, Myt1l, Tecr, Hsp90ab1, Ube2ql1, Oxct1, Nsf, Gnas, Ncald,
Cst3, Tom1l2, App, Glul, Uchl1, Prnp, Wipf3, Atp6v0c, Nrcam, Prrc2b, Cox8a, Atp2b2, Lmo4, Clstn1, Hpcal4, Plppr4, Fam168b, Slc22a17, Kif1b, Ttc3, Slc25a23, Cds2, Map1a, Plekhb1, Gng3,
Atp6v1b2, Shank1, Atp2b1, Camkv, Pak1, Cnksr2, Bsn, Klhl2, Clip3, Itm2c, Anp32a, Dock9, Adora1, Sh3gl2, Csrp1, Dpysl2, Syt11, Mgat3, Reep5, Ywhah, Kidins220, Tmsb4x, Got2, Sptbn1, Aplp1,
Ptpra, Tspan7, Rtn1, Pdxk, Scd1, Zwint, Slc12a5, Plk2, Orai2, Dpp6, Gas7, Rapgefl1, Gdi1, Mapk8ip1, Stx1b, Pcdh1, Got1, Fez1, Serpine2, Syn2, Hsph1, Thra, Dlgap1, Ppp2r1a, Mical2,
Map1b, Adcy1, Nsmf, Slc24a3, Kif1a, Kif5c, Camk2n1, Rab3a, Syp, Ttyh1, Wasf1, Ntrk2, Arl8a, Scn8a, Tcf25, R3hdm4, Stxbp1, Zcchc18, Tppp, Snrpn, Nrgn, Celf4, Enc1, Jph4
